Gene set: Torkinib_NCI-H596
Species: Homo sapiens
Database: Harmonizome dataset Tahoe Therapeutics Tahoe 100M Perturbation Atlas
Description: Torkinib perturbation in NCI-H596 cell line (Tahoe Therapeutics)
Set type: drug perturbation
Association: gene-drug perturbation associations by differential expression of gene following drug perturbation
Measurement: gene expression by RNA-seq

Increased expression (94):
- IGF2 (insulin like growth factor 2)
- SLIT2 (slit guidance ligand 2)
- GBE1 (1,4-alpha-glucan branching enzyme 1)
- ITGB1 (integrin subunit beta 1)
- PDE4D (phosphodiesterase 4D)
- PITPNC1 (phosphatidylinositol transfer protein cytoplasmic 1)
- PLOD2 (procollagen-lysine,2-oxoglutarate 5-dioxygenase 2)
- ENO1 (enolase 1)
- JARID2 (jumonji and AT-rich interaction domain containing 2)
- RERE (arginine-glutamic acid dipeptide repeats)
- CD44 (CD44 molecule (IN blood group))
- ASPH (aspartate beta-hydroxylase)
- MKLN1 (muskelin 1)
- POTEF (POTE ankyrin domain family member F)
- SPTBN1 (spectrin beta, non-erythrocytic 1)
- GRB10 (growth factor receptor bound protein 10)
- PABPC1 (poly(A) binding protein cytoplasmic 1)
- RPS8 (ribosomal protein S8)
- FNDC3A (fibronectin type III domain containing 3A)
- P4HB (prolyl 4-hydroxylase subunit beta)
- RBPJ (recombination signal binding protein for immunoglobulin kappa J region)
- HSP90B1 (heat shock protein 90 beta family member 1)
- SLC5A3 (solute carrier family 5 member 3)
- ENO2 (enolase 2)
- AGAP1 (ArfGAP with GTPase domain, ankyrin repeat and PH domain 1)
- SERPINE1 (serpin family E member 1)
- JMJD1C (jumonji domain containing 1C)
- TGFBI (transforming growth factor beta induced)
- HIVEP2 (HIVEP zinc finger 2)
- CALM1 (calmodulin 1)
- HSP90AB1 (heat shock protein 90 alpha family class B member 1)
- EGFR (epidermal growth factor receptor)
- KTN1 (kinectin 1)
- IMMP2L (inner mitochondrial membrane peptidase subunit 2)
- PGK1 (phosphoglycerate kinase 1)
- SKIC3 (SKI3 subunit of superkiller complex)
- LRP12 (LDL receptor related protein 12)
- LRRFIP1 (LRR binding FLII interacting protein 1)
- YWHAZ (tyrosine 3-monooxygenase/tryptophan 5-monooxygenase activation protein zeta)
- FNDC3B (fibronectin type III domain containing 3B)
- SP100 (SP100 nuclear body protein)
- RPS27 (ribosomal protein S27)
- LAMA4 (laminin subunit alpha 4)
- RPLP0 (ribosomal protein lateral stalk subunit P0)
- RPL11 (ribosomal protein L11)
- MKI67 (marker of proliferation Ki-67)
- AKAP12 (A-kinase anchoring protein 12)
- RNF213 (ring finger protein 213)
- MRPS6 (mitochondrial ribosomal protein S6)
- EEF2 (eukaryotic translation elongation factor 2)
- ESYT2 (extended synaptotagmin 2)
- RPL5 (ribosomal protein L5)
- HNRNPU (heterogeneous nuclear ribonucleoprotein U)
- RPS3 (ribosomal protein S3)
- PNN (pinin, desmosome associated protein)
- PICALM (phosphatidylinositol binding clathrin assembly protein)
- NEBL (nebulette)
- PTEN (phosphatase and tensin homolog)
- SDC4 (syndecan 4)
- COL6A3 (collagen type VI alpha 3 chain)
- PAG1 (phosphoprotein membrane anchor with glycosphingolipid microdomains 1)
- ZFAND3 (zinc finger AN1-type containing 3)
- COG5 (component of oligomeric golgi complex 5)
- SETD5 (SET domain containing 5)
- HSP90AA1 (heat shock protein 90 alpha family class A member 1)
- RPL15 (ribosomal protein L15)
- FN1 (fibronectin 1)
- PDLIM5 (PDZ and LIM domain 5)
- RPL37A (ribosomal protein L37a)
- LDHA (lactate dehydrogenase A)
- SLTM (SAFB like transcription modulator)
- ACTG1 (actin gamma 1)
- IGFBP3 (insulin like growth factor binding protein 3)
- ELL2 (elongation factor for RNA polymerase II 2)
- TBC1D22A (TBC1 domain family member 22A)
- ERRFI1 (ERBB receptor feedback inhibitor 1)
- PSD3 (pleckstrin and Sec7 domain containing 3)
- RPL35 (ribosomal protein L35)
- SEC31A (SEC31 homolog A, COPII component)
- AGO3 (argonaute RISC catalytic component 3)
- NKD1 (NKD inhibitor of Wnt signaling pathway 1)
- BHLHE40 (basic helix-loop-helix family member e40)
- RPS20 (ribosomal protein S20)
- AKAP13 (A-kinase anchoring protein 13)
- CANX (calnexin)
- NFKBIA (NFKB inhibitor alpha)
- S100A10 (S100 calcium binding protein A10)
- S100A9 (S100 calcium binding protein A9)
- ZMYND8 (zinc finger MYND-type containing 8)
- KDM6A (lysine demethylase 6A)
- HDLBP (high density lipoprotein binding protein)
- RAD51B (RAD51 paralog B)
- RPS6 (ribosomal protein S6)
- EGR1 (early growth response 1)

Decreased expression (73):
GAPDH, ERO1A, SMYD3, HSPA5, TPT1, RICTOR, EXT1, HMGA2, RPL23, PKM, CXCL8, TRIO, PTMA, MT2A, NDRG1, GPRC5A, PDE10A, PTK2, GPC6, RPS25, RPS24, NALF1, KCNMA1, TMSB10, FTL,
HNRNPC, USP34, DSCAM, RPL12, PRRC2C, NT5C2, MCL1, COL5A1, CDH13, LOXL2, SIPA1L3, MMAB, HNRNPA2B1, MNAT1, NAV2, ANXA2, VIM, EIF1, MTDH, RPL10A, RPL30, CD55, VCL, SAMD4A, RPS16,
IER3, SPARC, EFNA5, SPAG9, ARHGEF12, DLG1, EIF5B, CSNK1A1, ROBO2, ZC3HAV1, ATP13A3, RACK1, STC1, VEGFA, RPS12, RPS19, MYO9B, KMT2C, MYOF, MYO1E, LPP, TPI1, NFIA
